Organism: Homo sapiens
Source: Enrichr library LINCS L1000 Chem Pert
Set type: genes differentially expressed after treatment with a drug or compound
Resource: https://clue.io/

Up-regulated or higher (29):
- ABCA2 (ATP binding cassette subfamily A member 2)
- APOC4 (apolipoprotein C4)
- ARHGAP22 (Rho GTPase activating protein 22)
- ATP11B (ATPase phospholipid transporting 11B (putative))
- ATP2A3 (ATPase sarcoplasmic/endoplasmic reticulum Ca2+ transporting 3)
- AURKA (aurora kinase A)
- BSPRY (B-box and SPRY domain containing)
- CALY (calcyon neuron specific vesicular protein)
- CAPRIN1 (cell cycle associated protein 1)
- CEACAM5 (CEA cell adhesion molecule 5)
- DDX19A (DEAD-box helicase 19A)
- DICER1 (dicer 1, ribonuclease III)
- DNAJC4 (DnaJ heat shock protein family (Hsp40) member C4)
- DYNC2LI1 (dynein cytoplasmic 2 light intermediate chain 1)
- GATM (glycine amidinotransferase)
- GLO1 (glyoxalase I)
- HSP90B1 (heat shock protein 90 beta family member 1)
- HSPH1 (heat shock protein family H (Hsp110) member 1)
- IDH2 (isocitrate dehydrogenase (NADP(+)) 2)
- IGHM (immunoglobulin heavy constant mu)
- MELK (maternal embryonic leucine zipper kinase)
- PHGDH (phosphoglycerate dehydrogenase)
- PTK2B (protein tyrosine kinase 2 beta)
- RITA1 (RBPJ interacting and tubulin associated 1)
- TRPM3 (transient receptor potential cation channel subfamily M member 3)
- USP14 (ubiquitin specific peptidase 14)
- ZNF586 (zinc finger protein 586)
- ZWILCH (zwilch kinetochore protein)
- ZWINT (ZW10 interacting kinetochore protein)

Down-regulated or lower (34):
- ADAM17 (ADAM metallopeptidase domain 17)
- AKIRIN2-AS1
- AMDHD2 (amidohydrolase domain containing 2)
- ANO3 (anoctamin 3)
- ARHGAP25 (Rho GTPase activating protein 25)
- ARHGAP33 (Rho GTPase activating protein 33)
- ATP6V0C (ATPase H+ transporting V0 subunit c)
- BEX4 (brain expressed X-linked 4)
- BZW1 (basic leucine zipper and W2 domains 1)
- CDC14A (cell division cycle 14A)
- DAXX (death domain associated protein)
- DNASE2 (deoxyribonuclease 2, lysosomal)
- DPYSL4 (dihydropyrimidinase like 4)
- EDEM3 (ER degradation enhancing alpha-mannosidase like protein 3)
- ENOPH1 (enolase-phosphatase 1)
- F7 (coagulation factor VII)
- FGFR4 (fibroblast growth factor receptor 4)
- H2BC8 (H2B clustered histone 8)
- HBB (hemoglobin subunit beta)
- HTR2C (5-hydroxytryptamine receptor 2C)
- HTR3A (5-hydroxytryptamine receptor 3A)
- IFT74 (intraflagellar transport 74)
- KIAA0509
- L1CAM (L1 cell adhesion molecule)
- LAMP2 (lysosome associated membrane protein 2)
- LDAH (lipid droplet associated hydrolase)
- LOX (lysyl oxidase)
- NAV2 (neuron navigator 2)
- NRF1 (nuclear respiratory factor 1)
- PPFIBP2 (PPFIB scaffold protein 2)
- PPID (peptidylprolyl isomerase D)
- RPAIN (RPA interacting protein)
- XBP1 (X-box binding protein 1)
- ZNF407 (zinc finger protein 407)

Gene set: CPC006 HCC515 6H-bo2 (inhibits rad51)-40.0
